Organism: Homo sapiens
Source: Harmonizome dataset Tahoe Therapeutics Tahoe 100M Perturbation Atlas
Set type: drug perturbation
Association: gene-drug perturbation associations by differential expression of gene following drug perturbation
Measurement: gene expression by RNA-seq

Increased expression (100):
- HSP90AB1 (heat shock protein 90 alpha family class B member 1)
- ITGA2 (integrin subunit alpha 2)
- HSPA5 (heat shock protein family A (Hsp70) member 5)
- HSP90B1 (heat shock protein 90 beta family member 1)
- MYH9 (myosin heavy chain 9)
- HSP90AA1 (heat shock protein 90 alpha family class A member 1)
- PABPC1 (poly(A) binding protein cytoplasmic 1)
- FTH1 (ferritin heavy chain 1)
- BHLHE40 (basic helix-loop-helix family member e40)
- DSPP (dentin sialophosphoprotein)
- APLP2 (amyloid beta precursor like protein 2)
- RPL4 (ribosomal protein L4)
- CALR (calreticulin)
- ERRFI1 (ERBB receptor feedback inhibitor 1)
- PLEC (plectin)
- IGFBP3 (insulin like growth factor binding protein 3)
- ERO1A (endoplasmic reticulum oxidoreductase 1 alpha)
- PLOD2 (procollagen-lysine,2-oxoglutarate 5-dioxygenase 2)
- ELL2 (elongation factor for RNA polymerase II 2)
- SAMD4A (sterile alpha motif domain containing 4A)
- DCBLD2 (discoidin, CUB and LCCL domain containing 2)
- VEGFA (vascular endothelial growth factor A)
- HNRNPA1 (heterogeneous nuclear ribonucleoprotein A1)
- SEMA3B (semaphorin 3B)
- GPRC5A (G protein-coupled receptor class C group 5 member A)
- TPM3 (tropomyosin 3)
- RPS12 (ribosomal protein S12)
- ASPH (aspartate beta-hydroxylase)
- LAMB3 (laminin subunit beta 3)
- HSPA8 (heat shock protein family A (Hsp70) member 8)
- EEF2 (eukaryotic translation elongation factor 2)
- SQSTM1 (sequestosome 1)
- MSN (moesin)
- NPM1 (nucleophosmin 1)
- EZR (ezrin)
- LAMC2 (laminin subunit gamma 2)
- PPP1R15A (protein phosphatase 1 regulatory subunit 15A)
- HLA-A (major histocompatibility complex, class I, A)
- RPS6 (ribosomal protein S6)
- ZFP36L1 (ZFP36 like 1 zinc finger CCCH-type)
- ENO1 (enolase 1)
- NAV2 (neuron navigator 2)
- FHIP1A (FHF complex subunit HOOK interacting protein 1A)
- EIF1 (eukaryotic translation initiation factor 1)
- SPTBN1 (spectrin beta, non-erythrocytic 1)
- MYO6 (myosin VI)
- LOC112694756 (uncharaterized LOC112694756)
- HNRNPDL (heterogeneous nuclear ribonucleoprotein D like)
- HMGB2 (high mobility group box 2)
- RPS3 (ribosomal protein S3)
- TRIO (trio Rho guanine nucleotide exchange factor)
- PPARD (peroxisome proliferator activated receptor delta)
- KTN1 (kinectin 1)
- ANO6 (anoctamin 6)
- EEF1A1 (eukaryotic translation elongation factor 1 alpha 1)
- BRD2 (bromodomain containing 2)
- RPS2 (ribosomal protein S2)
- ATP1B1 (ATPase Na+/K+ transporting subunit beta 1)
- GOLGA4 (golgin A4)
- P4HA1 (prolyl 4-hydroxylase subunit alpha 1)
- HMGN2 (high mobility group nucleosomal binding domain 2)
- YWHAG (tyrosine 3-monooxygenase/tryptophan 5-monooxygenase activation protein gamma)
- SDC4 (syndecan 4)
- VMP1 (vacuole membrane protein 1)
- ANXA1 (annexin A1)
- BNIP3L (BCL2 interacting protein 3 like)
- JUP (junction plakoglobin)
- PRRC2C (proline rich coiled-coil 2C)
- RPL3 (ribosomal protein L3)
- SRRM2 (serine/arginine repetitive matrix 2)
- RPS18 (ribosomal protein S18)
- MYO5B (myosin VB)
- CALM2 (calmodulin 2)
- DTNA (dystrobrevin alpha)
- SET (SET nuclear proto-oncogene)
- KIAA1217 (KIAA1217)
- P4HB (prolyl 4-hydroxylase subunit beta)
- HIVEP2 (HIVEP zinc finger 2)
- G0S2 (G0/G1 switch 2)
- RPS17 (ribosomal protein S17)
- TMF1 (TATA element modulatory factor 1)
- GLS2 (glutaminase 2)
- LAMC1 (laminin subunit gamma 1)
- RAP2B (RAP2B, member of RAS oncogene family)
- MAP1B (microtubule associated protein 1B)
- CDCP1 (CUB domain containing protein 1)
- ALCAM (activated leukocyte cell adhesion molecule)
- FAM13A (family with sequence similarity 13 member A)
- SEPTIN9 (septin 9)
- RACK1 (receptor for activated C kinase 1)
- EGR1 (early growth response 1)
- MCTP2 (multiple C2 and transmembrane domain containing 2)
- ICAM1 (intercellular adhesion molecule 1)
- ELF3 (E74 like ETS transcription factor 3)
- MKI67 (marker of proliferation Ki-67)
- ST14 (ST14 transmembrane serine protease matriptase)
- YBX1 (Y-box binding protein 1)
- ABTB2 (ankyrin repeat and BTB domain containing 2)
- AKAP13 (A-kinase anchoring protein 13)
- DST (dystonin)

Decreased expression (100):
GAPDH, ACTG1, TPT1, FN1, LPP, TMSB10, FTL, UBR5, ZFAND3, TSC22D2, RBPJ, POTEF, FUT8, RAB1A, H3-3B, RPL35A, TMEM263, IFI16, ANXA2, COPB2, AP3B1, KDM3A, DYRK1A, RHEB, RPS23,
USP3, NPEPPS, CD2AP, S100A10, RPLP0, CERT1, KDM5B, PDLIM5, VDAC1, MX2, CTSD, KHDRBS1, TBL1XR1, RNF213, S100A6, TRA2B, OSBPL3, RPL34, GNAS, ECT2, KCNQ5, CTBP2, ANKRD28, ISG15, RICTOR,
WASF2, IARS1, SMURF2, STRN3, MKLN1, GFPT1, HMGA1, MAML2, SEC24D, EPS8, GNB1, LMAN1, CAVIN1, BLZF1, DHX15, RASA2, LY6E, HNRNPD, CDC50A, UBE2D3, RPL27A, MAP3K13, MAP4K5, WARS1, G2E3,
GULP1, BZW1, DHX9, CCND1, HNRNPH1, SEC31A, ANKHD1, TANC2, RPL38, SPATS2L, PARP14, RPS24, MON2, NPC2, MAN2A1, COPB1, PTMA, PPP2R3A, MSI2, RAB2A, SLC20A2, SPDYA, NIPBL, YY1, NUCKS1

Gene list: Sulfisoxazole_NCI-H2347
Sulfisoxazole perturbation in NCI-H2347 cell line (Tahoe Therapeutics)
